# procainamide-4602

Organism: Homo sapiens
Source: Harmonizome dataset CMAP Signatures of Differentially Expressed Genes for Small Molecules
Set type: small molecule perturbation
Association: gene-small molecule associations by differential expression of gene following small molecule perturbation
Measurement: gene expression by microarray

Increased expression (98):
- ACO2 (aconitase 2)
- AMPH (amphiphysin)
- ANK1 (ankyrin 1)
- APC2 (APC regulator of Wnt signaling pathway 2)
- ARHGAP26 (Rho GTPase activating protein 26)
- ARHGEF10 (Rho guanine nucleotide exchange factor 10)
- ASCL1 (achaete-scute family bHLH transcription factor 1)
- C1QTNF3 (C1q and TNF related 3)
- CARD10 (caspase recruitment domain family member 10)
- CCDC87 (coiled-coil domain containing 87)
- CCR3 (C-C motif chemokine receptor 3)
- CD101 (CD101 molecule)
- CLEC1A (C-type lectin domain family 1 member A)
- CRLF1 (cytokine receptor like factor 1)
- CSHL1 (chorionic somatomammotropin hormone like 1)
- DHX34 (DExH-box helicase 34)
- DSC1 (desmocollin 1)
- DYRK1B (dual specificity tyrosine phosphorylation regulated kinase 1B)
- EBF2 (EBF transcription factor 2)
- EDA (ectodysplasin A)
- EGR1 (early growth response 1)
- EPX (eosinophil peroxidase)
- ESR1 (estrogen receptor 1)
- ETV7 (ETS variant transcription factor 7)
- FAM186A (family with sequence similarity 186 member A)
- FLJ11292
- FOXD2 (forkhead box D2)
- FXYD2 (FXYD domain containing ion transport regulator 2)
- GLRA2 (glycine receptor alpha 2)
- GPX3 (glutathione peroxidase 3)
- GRIA3 (glutamate ionotropic receptor AMPA type subunit 3)
- GRM1 (glutamate metabotropic receptor 1)
- GSTT2 (glutathione S-transferase theta 2 (gene/pseudogene))
- HEXIM1 (HEXIM P-TEFb complex subunit 1)
- HOXD13 (homeobox D13)
- HOXD3 (homeobox D3)
- HOXD9 (homeobox D9)
- HROB (homologous recombination factor with OB-fold)
- HUWE1 (HECT, UBA and WWE domain containing E3 ubiquitin protein ligase 1)
- IFNA1 (interferon alpha 1)
- IGH (immunoglobulin heavy locus)
- ITGAX (integrin subunit alpha X)
- KIF25-AS1 (KIF25 antisense RNA 1)
- LGALS9 (galectin 9)
- LILRB1 (leukocyte immunoglobulin like receptor B1)
- LOC390998
- MAB21L1 (mab-21 like 1)
- MAN1C1 (mannosidase alpha class 1C member 1)
- MC2R (melanocortin 2 receptor)
- MMP10 (matrix metallopeptidase 10)
- MUC4 (mucin 4, cell surface associated)
- MYCN (MYCN proto-oncogene, bHLH transcription factor)
- MYO15A (myosin XVA)
- MYOZ2 (myozenin 2)
- NAB1 (NGFI-A binding protein 1)
- NCR2 (natural cytotoxicity triggering receptor 2)
- NIPAL2 (NIPA like domain containing 2)
- NKX3-2 (NK3 homeobox 2)
- NMUR1 (neuromedin U receptor 1)
- NPFFR1 (neuropeptide FF receptor 1)
- PDCD1LG2 (programmed cell death 1 ligand 2)
- PDE10A (phosphodiesterase 10A)
- PDGFB (platelet derived growth factor subunit B)
- PDGFRA (platelet derived growth factor receptor alpha)
- PIK3C3 (phosphatidylinositol 3-kinase catalytic subunit type 3)
- PLCH1 (phospholipase C eta 1)
- PLEKHF1 (pleckstrin homology and FYVE domain containing 1)
- PMS2P3 (PMS1 homolog 2, mismatch repair system component pseudogene 3)
- POU1F1 (POU class 1 homeobox 1)
- POU3F3 (POU class 3 homeobox 3)
- PPP4R4 (protein phosphatase 4 regulatory subunit 4)
- PRB1 (proline rich protein BstNI subfamily 1)
- PSG9 (pregnancy specific beta-1-glycoprotein 9)
- RAB6B (RAB6B, member RAS oncogene family)
- RALYL (RALY RNA binding protein like)
- RBMS2 (RNA binding motif single stranded interacting protein 2)
- RNF122 (ring finger protein 122)
- RPH3AL (rabphilin 3A like (without C2 domains))
- RTN1 (reticulon 1)
- RUNDC3B (RUN domain containing 3B)
- SCN10A (sodium voltage-gated channel alpha subunit 10)
- SENP3 (SUMO specific peptidase 3)
- SFI1 (SFI1 centrin binding protein)
- SIGLEC8 (sialic acid binding Ig like lectin 8)
- SLC1A6 (solute carrier family 1 member 6)
- SLC44A1 (solute carrier family 44 member 1)
- ST8SIA5 (ST8 alpha-N-acetyl-neuraminide alpha-2,8-sialyltransferase 5)
- STRN (striatin)
- TAF9B (TATA-box binding protein associated factor 9b)
- TAPBPL (TAP binding protein like)
- TBL1Y (transducin beta like 1 Y-linked)
- TMEM176B (transmembrane protein 176B)
- TMT1A (thiol methyltransferase 1A)
- TRD (T cell receptor delta locus)
- TSPY1 (testis specific protein Y-linked 1)
- VPS53 (VPS53 subunit of GARP complex)
- ZC3H7B (zinc finger CCCH-type containing 7B)
- ZNF467 (zinc finger protein 467)

Decreased expression (98):
AARS1, AARSD1, ABCG2, ABHD17B, ABLIM3, AKIP1, ANKFY1, AP3B1, APOLD1, ARHGEF26, B3GNT2, C1orf159, CA9, CDADC1, CDC37L1, CGA, CGREF1, CHD8, CISH, CLDN4, CLUHP3, DHRS11, DHX57, DIPK1A, DIXDC1,
DNAL4, DTX2, FAM222B, FGD1, GPALPP1, GPR176, GPR3, GTF2I, HIRA, HOXA1, HYAL2, IGFBP2, INTS9, KCTD20, KHDRBS2, KIAA0753, KIFC1, KLF7, LCP1, LMCD1, LRRC61, MAST3, MBTPS2, NAG18, NCAPG2,
OR7E47P, PARP16, PCYT2, PEG3, PEX26, PGAP6, PIM2, PLEKHB1, PLEKHO1, PLEKHO2, POLA1, POR, PSAT1, RAPGEFL1, RHBDF2, RNF170, RNF31, RRAGB, RRP1, SAYSD1, SERPINH1, SH3BGR, SLC25A10, SLC35H1, SLITRK5,
SOD3, SREBF2, STARD3, TAF12, TAF15, TARS2, TH, THBS3, TRMT9B, TRPM2, TSPAN1, TTLL7, ULBP2, VPS39, WDR19, WDR25, XRCC3, YY2, ZNF197, ZNF227, ZNF276, ZNF33B, ZNF747
